Organism: Mus musculus
Source: Enrichr library SysMyo Muscle Gene Sets
Set type: genes differentially expressed in disease samples or models against controls
Resource: http://sys-myo.rhcloud.com/

Up-regulated or higher (106):
S100a6, Socs3, Tmsb10b, FXYD5CTGF, Pdpn, Anxa1, Cd68, Apbb1ip, Rasa3, Rpl3, Ugdh, Nid2, H2-K1, Col6a3, Cyba, Myl4, B2m, Plagl1, Cd55, C1qc, Serpinb6a, Sat1, Plp2rt, Plp2, Acta2,
Ifi204, Ccl9, Smc4, Lilrb4b, Ppia, Lyz1, Chrna1, Capn6, Ankrd1, H2-Aa, Slfn2, H2-Q1, Ccr5, Tubb6, Postn, Spp1, Ccl8, Mki67, Tuba1c, S100a11, Rrad, Osmr, Tuba1b, Peg3, Ctsz,
Mgp, Col5a2, Atf3, Igtp, Fbln2, Mpeg1, Atp5if1, H2-Eb1, S100a13, Dab2, Tmsb10, Pnp, Anxa5, Tubb5, H2-D1, Tmem176b, Ly86, Tubb2a, Plac8, Mmp12, Anxa4, Tnnt2, C1qb, Clu, Errfi1,
Mfap5, Abracl, MYH3C1QA, Sh3bgrl, Gm10123, Anxa2, Tyrobp, Gatm, Maged2, Tnc, Cd53, Cd74, Ccr2, Emp3, Lgmn, Cd55b, Bgn, Pros1, Timp1, Evi2a, Psat1, H2-Ab1, Cd63, Lgals3, Ifitm3,
Iqgap1, Fap, Laptm5, Ctss, Dynll1, Col3a1

Gene set: MGS24 Murine hindlimb age28d mdx v ctl PMID 12874102
Study: PMID:12874102
